# Il2 KO mouse GSE23398 sample 1487

Organism: Mus musculus
Source: Enrichr library Gene Perturbations from GEO
Set type: genes differentially expressed after knockdown, knockout, mutation or overexpression of the named gene
Resource: http://www.ncbi.nlm.nih.gov/geo/

Up-regulated or higher (401):
Il1r2, Capns1, Pde3b, Arpc5, Taf10, Cox4i1, Akr1b1, Psme1, Wdr1, Dnajc8, Pkm, Mndal, Tspan13, Tcf7, Spcs1, Atp5pd, Tox2, Capza1, Gpsm3, Psme2, Psmb7, Ptprcap, Snrpe, Ccr6, 3930401B19Rik,
Apobec3, Tgtp1, Fis1, Cct2, Cox5a, Cox6a1, Csnk2b, Gm11847, Ube2v1, Ptpn22, Batf, Emb, Rab8b, Tprg1l, Cd247, Magoh, Cox6c, Psma2, Rps15, Ptpn1, Btg2, Ywhae, Bcl2a1a, Nedd8, Dcaf13,
Cox17, Rps17, Pfn1, Nherf1, Mknk2, Tle5, Sar1b, Cept1, Icos, H2-Q6, Spcs2, Slc25a5, Sem1, Tbc1d10c, Hspd1, Gimap3, Atp5f1d, Ywhah, Hmgn1, Snx3, S100a11, Atp6v0e, Irf2, Baiap3, Dazap2,
Eif4a1, Pabpn1, Ccl4, Tspan3, Atp6v1f, Ccl5, Trp53inp1, Serpina3g, Psmb4, B3gnt2, Arpc4, Fbl, Dad1, Dgka, Elob, Ap3s1, Entrep3, Selenop, Gnai2, Gzmb, Chmp4b, Prr13, Gimap8, Edf1, Jak1,
Lime1, Cxcr5, Uqcrh, Psma4, Ptges3, Emg1, Cnn2, Hmgb1l, Trmt112, Stat1, Cct6a, Slfn2, Csk, Eif3i, Snrpb, Nsg2, Atp6v0c, Rpl28, Fyn, Ndufa13, Golga7, Elovl5, Cd3d, Psmb10, Morf4l1-ps1,
Arpc3, Cd2, Atp5f1a, Tomm6, Higd2a, Cct5, Mta2, Gm8369, Gm13430, Msn, Tcrb-J, 1200015M12Rik, Lsp1, Gng5, Timm23, Cox7a2, Lpxn, Sh2d1a, Sumo1, BC094435, Cxcr3, LOC100504949, Sostdc1, Selenok, Anxa5,
Tspo, Retreg1, Casp1, Dhx15, Jpt1, Sat1, Cd3e, Gm5643, A130040M12Rik, Cox7a2l, Ms4a6b, Atp5mf, Eif3g, Ctss, Lcp1, Ifi27l2a, Cd200, Itm2b, Lcp2, Atp6ap2, Arf6, Casp4, AI467606, Ifi47, Ifi205,
Odc1, Tubb5, Gimap1, Fth1, Gmfg, Gimap4, Nkg7, Psmb5, Tmem71, Cyrib, Set, Hnrnpf, GM20253, Ndufs3, Rhoa, Sdhb, Rilpl2, Capzb, BC031181, Actl7a, Zfand6, Btla, Rbbp7, Wipf1, Trat1,
Snx17, Saraf, Ankrd13a, Mdh2, Dtx1, Gpr18, Tmem50a, Efhd2, Paip2, Fxyd5, Calr, Pebp1, Eif2s3x, Lat, Sell, Irf1, S100a4, Slamf6, Atp1b3, Cotl1, Psenen, M6pr, Cd28, Hnrnpu, Brk1,
Tapbp, Ifi209, Vdac2, Gimap7, Ccm2, Gm6788, Ifi211, Akr1a1, Uqcrc1, C1qbp, Cyba, Cd3g, Pdia3, Erh, Gabarap, Chchd2, Rpl11, Arpc1b, Hsd11b1, AW112010, Myl12a, Sub1, Naca, Ltb, Atp5f1b,
Gzmk, Cox6b1, Gm12508, Rnf125, Pomp, Gm3150, Gdi2, Rpia, Thy1, Stk17b, Hsp90aa1, Hnrnpk, Eomes, Nab1, Myl12b, Eif5a, Esm1, Sesn3, Gimap6, Dynlrb1, H2-T23, Rpa1, Hmgb1, Cox14, Vamp8,
Rac2, Sptssa, Plaat3, Itgb2, Hdac1, Ctsb, Abracl, Ywhaq, Myl6, Cd7, Ikzf1, Rnaset2a, Il2rg, Hnrnpul1, Sash3, Ifit1bl1, Ddx3x, Tma7, Uqcrb, Skp1, Morf4l1, Psmb2, Fkbp1a, Crlf3, Tcra,
Coxfa4, Ctsd, Cd52, Rgs10, Atp5pb, LOC665506, Ap2s1, Eif3f, Tent5c, Ptp4a2, Actr3, Lamp1, Gm12481, Gm6402, Smpdl3a, H2-Q7, Prdx1, Myh9, Gltp, Eif3k, Cdc42, Ptrh1, Eif4b, Fyb1, Ppp1ca,
Tmed2, Ndufa1, Tmbim6, Arl6ip1, Oaz1-ps, Psmd8, H2-K1, Vcp, Ctla2a, Gbp2, Psmb6, Actr2, Trim30a, Trav9d-3, Septin9, Ndufa3, Vasp, Ucp2, Tcp1, Atp5pf, Cfl1, Ly6a, Sh3kbp1, Gpx1, B2m,
Romo1, Arhgef3, Tuba1a, Ppp4c, Ndufb5, Psmb8, Cdc42se2, Cd5, Mrfap1, Ccr5, Sp3, Hpcal1, Lrp10, LOC381765, Cited2, Lbh, Ppp2r1a, Gm2710, Tmem176b, Csde1, Selenow, Cox8a, Acp5, Prdx5, Hsdl1,
Glrx5, Ndufb11, E430024C06RIK, Pcbp1, Rpl36al, Rnf167, Lef1, Cdipt, Shisa5, Pdcd1, Macroh2a1, Sqstm1, Limd2, Atp5mc3, Hsp90ab1, Cox5b, Psmb9, Nmi, Tgfbr2, Cd6, Arhgdib, Vps28, Sting1, Supt4b, Stk4,
Zc3h12d

Down-regulated or lower (198):
Rps7, Klk8, Ighg1, Tnfrsf18, Baz1a, Cdk6, Rpl9, Rpl3, Gm10293, Slc4a8, Rpl27a, Gm10221, Srgn, 5830469G19Rik, Rps3, Il2rb, Gm2897, 6430706D22Rik, Capg, Mrpl20, Rbm3, Cd83, Rplp2, Rpl31-ps12, Arhgap11a,
Serinc3, F2r, Hbb-b1, D630039A03Rik, Cd81, Lgals3, Rpl38, Rpl41, Hba-a2, Rpl17-ps10, Lgals1, Tnfaip3, Ddit4, Rpl35a, Gm5805, Ppia, Rpl10, Rpl36, Plac8, Rpl37a, Mdfic, Rpl35, Eef1b2, LOC630855, Rps6-ps4,
Rps24, Rpl34, Sh3bgrl, Rps13, Erdr1x, Nrp1, Gm4354, GM3601, Tpt1, P2ry10, Klf2, Rpl14, Rplp1, Gramd1a, Hmgn5, Rgs1, Ca2, Adgre5, Rps11, Pisd-ps1, Rpl5, Rpl26, Gm3373, Rpl7a, Rps3a1,
A130071D04Rik, Jund, Rpl13a, Smc4, Tpi1, LOC100048552, Snhg1, Itgae, Gpr68, Tuba1b, Itga6, Rbpj, Vim, Ccnd2, Rps21, Ncoa7, Rpl14-ps1, Pabpc1, Epas1, Cxcl10, Furin, Rps27a, Rpl23, Ifitm2, Trp53i11,
Rps18, Gbp10, LOC100044627, Fdx1, Rpl18a, Rps5, Rpsa, Nop56, Rps14, AU020206, Rpl32, Gm10269, Adam8, H2az1, Gramd4, Actb, Lilrb4a, Rpl10a, Mbnl3, Ifitm1, Gbp6, Rps16-ps2, Neat1, Xbp1, Ctsw,
Eno1b, Tmsb4x, Rps2, Nfkbia, Rgl2, Snord47, Sema4a, Plp2, Rps23, Scin, Ikzf2, Igkv6-23, H2bc22, Filip1l, Gm10268, Uba52, Rplp0, Ncapg2, Rps10, Gm4076, Rps15a, H2-DMa, Eef1a1, H2ac23, Il2ra,
B230214O09Rik, Rpl12, Bcl2, Rps8, Rpl8, Crip1, Dtx3, Arglu1, Pim1, Ctla4, Ctse, Rps9, Rps27rt, Rpl17, Cxcr6, Fgl2, Iigp1, Rps20, H2bc13, Ifitm3, Gbp8, Dusp1, Gas5, Penk, Rpl13,
Gm12191, Rpl39, Rps12-ps24, Cish, Nptn, Ccnl2, Pdlim4, Bhlhe40, Rps12, Rpl21, Il1rl1, Fos, Rps29, Dok2, Dusp5, Tmem64, Zfas1, Rps4x, Il13, Rpl15, Dennd5a, Mki67, Chd3

Study: GSE23398
